Organism: Homo sapiens
Source: Harmonizome dataset LINCS L1000 CMAP Signatures of Differentially Expressed Genes for Small Molecules
Set type: small molecule perturbation
Association: gene-small molecule associations by differential expression of gene following small molecule perturbation
Measurement: gene expression by L1000 assay

Increased expression (111):
GATA3 ANO10 ARL6IP5 GLUL ABHD6 ADIRF HLA-DQA1 HAMP ADA2 GPR37 CD9 TRAM2 ADCY9 STK38L FOLR1 WFS1 HTATIP2 GREM1 MT2A TUBB2A CAST SGK1 GLRX RAP1GAP GALNT6
FOS WIPI1 SLC6A8 ANPEP H2AC25 ID2 IFIT1 MT1X RETREG1 SMYD3 SERPINI1 SST PLA2G15 ABLIM1 NQO2 PITPNC1 UBA7 TUBA1A MT1H TNS1 ZDHHC11 ITM2C SNCA RAD9A CITED2
EFHD1 MAP7 IKZF1 ISG15 FRY PPP1R3C ATF3 PEG3 LIMA1 RRP8 LGALS1 SLC1A1 RTN3 ITM2A TOB1 FHL1 RGS16 CALM1 MGP AGT ACOT7 IFI6 GNAI2 ENPP1 DNAJB4
TAGLN VAT1 AAK1 TRAK2 HPCAL1 ADD3 CLIC4 MGST3 UBE2J1 NHERF1 CDKN1C TMEM158 COL1A1 ERLIN2 MT1HL1 SATB1 PLAAT4 PSMD10 LGMN CHGB 1060P11.3 MT1E CAPG DSTN COLEC11
RHOB DUSP10 MT1G MSRA BASP1 GATM BTG2 MT1F GADD45B MEIS1 COL4A5

Decreased expression (73):
KCNJ2, SLC2A1, SNAI2, SLPI, CCL20, RPS11, KRT5, CCNA2, WTAP, TIMM9, RPL38, MICALL1, ECPAS, SMAD3, RBM26, PTGES, KRT15, NUP62, SLC7A1, NKX3-1, PHLDA1, ALDH1A3, FHL2, PUF60, MYC,
KCTD12, CCND1, RBM47, TFPI2, UBE2E3, S100A7, DST, USP1, SFN, LAPTM4B, CXCL1, RPL37A, SUV39H1, GABRE, PTHLH, HMGB2, MDK, ATF5, SOX17, TLCD3A, GABPB1, MAP1B, SEPTIN9, CDC42, PPP2R5E,
SLC16A3, ANP32B, EREG, PDGFC, RCN1, TLR4, SFRP4, FBXO11, SLC7A11, LSM6, TGFBR2, S100A2, LAMC1, TGFBI, KRT14, ADORA2B, FOSL1, MET, IGF1, TNFRSF10B, SNRPE, C6orf62, UBE2C

Set: BRD-A19037878_trichostatin A_RMGI_6.0_h_10.0_um
